# All-trans retinoic acid Embryonal carcinoma cell line 12 hrs GSE56893

Organism: Mus musculus
Source: Enrichr library RNA-Seq Disease Gene and Drug Signatures from GEO
Set type: genes differentially expressed between conditions of a GEO RNA-seq study
Resource: http://www.ncbi.nlm.nih.gov/geo/

Up-regulated or higher (494):
Actr3, Psme4, Top2b, Eif4a2, Zmiz1, Mki67, Mylpf, Taf1, Klf6, Cfl2, Bend4, Rbbp7, Map4, Ash2l, Rps15a, Nt5e, Srsf1, Psap, Srrm1, Mapk6, Pim1, Twf2, Alpl, Itgb1, Gm5641,
Pum1, Cdc5l, Bcat1, Zfp808, Smc3, Rala, Vdac1, mt-Nd5, Vps35, Dynll1, Zfp654, Wars1, Cnot1, Macroh2a1, Ssr3, Ckb, Hnrnpa2b1, Pafah1b1, Hmgn2, Rab3gap1, Ppp1cc, Kif5b, Mtpn, Fam111a, Dock6,
Gm9531, Calm1, Folr1, Cip2a, Kat6b, Cfdp1, Idh1, Ptp4a2, Fxr1, Dsg2, Tet2, Atad2, Zfp703, Sec23a, Tjp1, Rdx, Ca2, Rbms1, Itga3, Trpm7, Pptc7, Nedd4, Actg1, Nfyb, Ect2,
Mzt1, Kank2, Capza2, Foxp1, Gabpa, Papola, Elf3, Mdk, Cul3, Atp11b, Adgra2, Rsrp1, Cyp26a1, Gm42927, Hsp90b1, Psmb7, Dlc1, Phip, Ipo7, Tbx3, Zfhx2, Mis18bp1, Fam169a, Tln1, Slain2,
Morf4l2, Nucks1, Bclaf1, Tmem59, Ticrr, Hspa5, Gca, C1qbp, Ppia, Arf4, Gm10182, Dnm2, Ass1, Hnrnpa3, Atp5f1a, Uba2, Atp6v1a, Pml, Bclaf3, Txnrd1, Smc2, Smc4, Top2a, Zfp281, Actr2,
Rrm2, Rbm39, Cotl1, Mkrn1, Rpl22l1, Fam91a1, Tcea1, Ubxn2a, Cbx1, Elovl6, Calm2, Gm15500, Hectd1, Cbx5, Chordc1, Dppa2, Greb1l, Nanog, Klf3, Clgn, Pcna, St13, Rad21, Ttc7b, Actn1,
Smpd4, Srsf5, Pcmtd1, Agps, Cul4b, Ezr, Ddb1, Ap1s2, Rps3a1, Matr3, Zfp961, Rps4l, Calu, Bub1, Lap3, Wapl, Ddx6, Plagl1, Skil, Dusp9, Dnaja1, Ttk, Ppp1ccb, Gabarapl2, Itch,
Hmgb2, Clic4, Cggbp1, Abcb7, Iqgap1, Rock2, Eif3a, Crk, Hexb, Gls, Ywhae, Msh6, Gnl3l, G3bp2, Pola1, Nectin2, Fbln1, F2r, Tjp2, Plk3, Wdtc1, Rif1, Dag1, H3f3b, Pdpk1,
Ptbp3, Dnajc7, Eif4g1, Tpt1, Crabp2, Ctcf, Trim24, Gm10053, Ipo5, Rbm3, Efnb1, Ube2s, Ppp1cb, Plcb3, Aff4, Cltc, Slmap, Morf4l1, Hif1a, Tnpo1, Hadh, Golm1, Ccnd2, Pds5a, Tle5,
Cdc27, Prdx6, Bcl2l11, Golph3, Caprin1, Noct, Cd164, Far1, Baz1b, Plekha5, Ireb2, Zfp980, Gm17131, Abl1, Son, Eif1ax, Pbx2, Gm10163, GM20388, Supt16, Zmym3, Uqcrb, Islr2, Macf1, Aebp2,
Prpf40a, Wdr26, Eif4g2, Tmpo, Mme, Bhlhe40, Atp13a3, Rhob, Usp14, Vcl, Jam2, Ubxn7, Sp3, Ranbp2, Pmepa1, Dhx15, Atp5pb, Cdk1, Hells, Srsf3, Calr, Smarca5, Llgl2, Sox7, Nasp,
Etl4, Tfrc, Agfg1, Ddx3x, Acsl4, mt-Cytb, Hoxa1, Rpp25, Tead1, Actn4, Kif26a, Sgo2a, Hnrnph1, Add1, Gm13237, Atrx, Xpo1, Etnk1, Ctdsp2, Meis2, Upp1, Slc38a6, Hnrnpc, Tasor, Hprt1,
Dek, Pdha1, Kdm3b, Hnrnpk, Peg3, Aplp2, Mtf2, Rybp, mt-Co2, Ccar1, Rbp1, Stra8, H3f3a, Cul5, Nup88, Gm28438, Ywhah, Tceal9, Tbc1d1, Nr6a1, Hspe1, Mapk1, Abcc5, Rpl36a, Rps24,
Rap1b, Vegfa, Slc2a3, Tpm4, Gm21092, Igf2bp3, Nudt4, Ywhaq, Npepps, Ccnd1, Zfr, Dmxl1, Myadm, Dut, Armcx2, Suz12, Cdv3, Foxo3, Slbp, Mcm4, Rtn3, Zfp568, Trip12, Tmtc1, Glud1,
Eif4e2, Cul2, Fn1, Sub1, Eif1, Cgnl1, Yap1, Dcaf12l1, Herc4, Eif4a-ps4, Ddx17, Ppp6r3, Capns1, Agrn, Hmgn1, Slc26a2, Hhip, Fgfr1, mt-Nd2, Rbpj, Nae1, Txnip, Fig4, Ttc39b, Gtf2i,
Vdac3, Iars1, Wnk1, Tm9sf2, Ccnd3, Nipbl, Dmrt1, Lasp1, Rab1a, Eif2s2, Rpl10, Hmmr, Ncor1, Zmym2, Tipin, Kpna4, Spred2, Smyd2, Wsb1, Lin7c, Cdh1, Kmt2c, Ctps2, Mtch2, Nrip1,
Yme1l1, Slc25a4, Slc1a5, Kdm3a, Tnks2, Aqp3, Dhx9, Acly, Pclaf, Ddx5, Ak2, Dppa5a, Msi2, Gm15459, Atp2a2, Ctnna1, Erf, Rbbp4, Fubp3, Foxo4, Mcl1, Anln, Irf2bpl, Abce1, Rfwd3,
Skap2, Hdac1, Pgk1, Dcp2, Rev3l, Rock1, Steap3, Basp1, Dse, Map7, Hspa9, Zfp706, Ube2d3, Tardbp, Dis3, Glg1, Pcm1, Celf1, Prkci, Tfcp2l1, Tamalin, Naa50, Gprasp1, Wdr6, Ogt,
Csnk1e, Hnrnpd, Sumo2, Vbp1, Tmeff1, Hmgn5, Maged1, Rpl39, Hspd1, Rpl21, Dmtf1, Strn3, Oga, Nap1l1, Nono, H2-T13, Kit, B4galt6, Selenot, Akap12, Psip1, mt-Co1, Paics, Slc2a1, Tpi1,
Hsd17b14, Calcoco2, Atxn10, Senp3, Dnajb6, Kdm5b, Zfp988, Usp9x, Rhoa, Rpa1, Top1, Pdia6, Ckap5, Mt2, Tmsb4x, Mob4, Gpx4, Csnk1a1, Slc35g1

Down-regulated or lower (498):
Aars1, Abcf1, Abcf2, Actb, Adam23, Adarb2, Adgrl1, Adk, Adrm1, Adsl, Aen, Ahsa1, Ajuba, Akr1a1, Akr1b1, Aldoa, Alg13, Alyref, Ankrd10, Ankrd11, Anp32b, Apex1, Arhgdia, Arid1a, Armcx1,
Aspscr1, Atad3a, Atp13a1, Bag6, Banf1, Bax, Bend3, Bex1, Bop1, Brix1, Cad, Capn2, Carm1, Cbx6, Cbx7, Cct2, Cct3, Cct5, Cd59b, Cd81, Cdc34, Cdca7, Cdk2ap1, Cdk4, Cdt1,
Cfl1, Chchd10, Cherp, Chtf8, Ckap4, Clns1a, Cluh, Cmah, Cnbp, Coch, Col18a1, Cops7a, Cripto, Crmp1, Csnk1d, Csnk1g2, Csrp2, Ctbp2, Ctsd, Ctu2, Dab2ip, Dapk1, Ddx18, Ddx21, Ddx24,
Ddx27, Ddx39a, Ddx39b, Ddx54, Ddx56, Degs1, Dhcr24, Dhx38, Dmtn, Dnaja2, Dnmt3b, Dnmt3l, Dst, Dstn, Epop, E2f4, Ebna1bp2, Eef1a1, Eef1b2, Eef1d, Eef1g, Eef2, Efnb2, Eftud2, Ehd1,
Eif3b, Eif3c, Eif3d, Eif3f, Eif3g, Eif3l, Eif4a3, Eif4b, Eif4ebp1, Eif4h, Eif5a, Eif6, Elac2, Ell2, Emc8, Enc1, Eno1, Eno1b, Enox1, Erdr1x, Exoc3l, Ext1, F2rl1, Fasn, Tbrg4,
Fat1, Fau, Fdft1, Fdps, Fkbp1a, Fth1, Ftl1, G3bp1, Gapdh, Gart, Gatad2a, Gemin5, Get3, Git1, Gldc, Glul, Gm10275, Gm10709, Uba52rt, Gm12918, Gm13456, Gm15427, Naa12, Rpl35rt, GM20390,
Gm29216, Ahcyl, Gm7336, Gm7536, Gm7993, Gm8355, Gm8730, Gm9625, Gm9843, Gnai2, Gnas, Gnl3, Gps1, Gpt2, Grk6, Grwd1, Gtse1, H2ax, H2az1, Hdgf, Heatr1, Hltf, Hmces, Hmga1, Hmga1b,
Hmgb1, Hmgcs1, Hmox1, Hnrnpa1, Hnrnpl, Hsd17b12, Hsp90ab1, Id1, Idi1, Ildr1, Impdh2, Ina, Ino80e, Ints1, Ipo4, Isyna1, Jarid2, Jup, Kctd3, Kdm2b, Kdm5c, Klf5, L3mbtl2, Lamp1, Larp1,
Lars1, Lars2, Las1l, Ldha, Lifr, Lin28a, Lmna, Lrrc47, Lsg1, Lsm4, Lss, Ltbp4, Map1s, Mapk8ip1, Mars1, Maz, Mbd3, Mcm5, Mcm7, Mcrs1, Mdn1, Mif, Mrpl12, Msn, mt-Atp6,
mt-Nd1, mt-Nd4, Mt1, Mthfd1l, Mybbp1a, Mybl2, Myc, Mycn, Nacc1, Nat10, Ncln, Ndrg1, Nectin1, Nefl, Ngfr, Nherf1, Nhp2, Niban2, Nid2, Nifk, Nip7, Noc2l, Noc4l, Nol6, Nol9,
Nolc1, Nop2, Nop53, Nop56, Npm1, Nr5a1, Nsun2, Ntn1, Nucleolin, Nudc, Nup62, Nup98, Oaz1, Odc1, P4hb, Pa2g4, Pabpc1, Pabpc4, Parp1, Pcbp2, Pcbp4, Pck2, Pdzd4, Pebp1, Peg10,
Pelp1, Pes1, Pfas, Pfn1, Pgam1, Phb1, Phb2, Phgdh, Pim2, Pkm, Plec, Pmm1, Pnp, Polr1b, Pou4f2, Pou5f1, Ppan, Ppid, Ppm1g, Pprc1, Prdx2, Prmt1, Prmt5, Prpf19, Prpf31,
Prpf8, Prrc2a, Psat1, Psmd4, Psrc1, Ptbp1, Pten, Ptma, Puf60, Pum3, Pwp2, Rack1, Ran, Rangap1, Rapgef1, Rarg, Rars1, Raver1, Rbm42, Rbpms2, Rcc1, Rcc2, Rlim, Rnf44, Rnps1,
Rpl10-ps3, Rpl10a, Rpl10a-ps1, Rpl13, Rpl13a, Rpl14, Rpl15, Rpl18, Rpl18a, Rpl19, Rpl23a, Rpl27-ps3, Rpl27a, Rpl28, Rpl28-ps1, Rpl3, Rpl3-ps1, Rpl32, Rpl36, Rpl37, Rpl37rt, Rpl4, Rpl41, Rpl6, Rpl7a, Rpl8,
Rplp0, Rplp1, Rplp2, Rpn1, Rps10, Rps11, Rps12, Rps14, Rps15, Rps16, Rps16-ps2, Rps18, Rps19, Rps2, Rps2-ps10, Rps2-ps6, Rps20, Rps21, Rps29, Rps3, Rps4x, Rps5, Rps6-ps4, Rps8, Rps9,
Rpsa, Rpsa-ps10, Rrbp1, Rrn3, Rrp12, Rrp1b, Rrp9, Rsl1d1, Rsl24d1, Ruvbl2, Sall1, Sall4, Sars1, Sec61a1, Sesn2, Set, Setx, Sf1, Sf3a1, Sf3a2, Sf3b2, Sf3b3, Sf3b4, Sgk1, Shmt1,
Shmt2, Skp1, Slc20a1, Slc39a14, Slc3a2, Slc6a6, Slc7a1, Slc7a3, Slc7a5, Slc7a7, Smarcc1, Sned1, Snrpa, Snrpb, Snrpn, Socs2, Sox2, Sparc, Spns1, Spp1, Spry2, Spry4, Sqle, Srebf2, Srm,
Srrm2, Srrt, Ssr2, Sulf1, Tars1, Tbl3, Tcea3, Tcof1, Tdh, Tfe3, Thop1, Tkt, Tle4, Tns3, Tomm40, Trp53, Trh, Trim27, Trim28, Trim71, Trmt1, Trp53bp1, Tsc22d1, Tsr1, Ttll4,
Tuba1a, Tuba1b, Tubb5, Tubb3, Tubb4b, Tufm, Tulp4, Txn2, U2af2, Uba1, Uba52, Ubap2, Ubap2l, Ubb, Ubc, Ube2v1, Ubfd1, Ubqln4, Ubtf, Uck2, Uhrf1, Upf1, Usp10, Usp36, Utf1,
Utp14a, Utp4, Vars1, Vcp, Wdr18, Wdr43, Wdr46, Wdr5, Wdr74, Wdr77, Wiz, Ybx1, Ybx3, Zfp36l2, Zfp42, Zfp57, Zic3, Zmat3, Zmiz2, Zfp428, Zfp740, Zscan10

Study: GSE56893
